GSE249544,GSE249637 6 V 7 TEMOZOLOMIDE HUMAN
Homo sapiens, Enrichr library RummaGEO DrugPerturbations 2025

Study: GSE249544, GSE249637
Set type: genes differentially expressed after treatment with a drug or compound
Resource: https://rummageo.com/

Up-regulated or higher (43):
CADPS2, PBLD, TENT5A, KLF6, MAPK1, DDR2, PLXDC2, KIAA1217, ERAP2, NRP1, LRP10, ZNF22, CACNB2, ARID5B, LRRTM3, MGLL, ZNF365, TMEM26, PRTFDC1, NEBL, PRKCQ, UBE2H, SLC39A12, BAMBI, ACOD1,
ATP13A3, STEAP3, WDHD1, IL15RA, RHOBTB1, RALGAPA2, ANK3, LAMC1, HACD1, ARHGAP22, FRMD4A, SLTM, TMED2, EGR2, DPYD, IFRD1, GPR158, FAF2

Down-regulated or lower (324):
ACTR1A, ACTR3, ADCY8, ADD3, ADGRG1, AFAP1L2, AFG3L2, AK1, ALDH18A1, ALG8, ALKBH5, AMOTL1, ANXA11, ANXA7, AP2A1, AP3M1, API5, ARCN1, ARFGAP2, ARL3, ARMH3, ASCC1, ATE1, ATF7IP, ATL3,
ATM, ATP5MK, ATP6V0A1, AURKAIP1, B3GAT3, BCAT1, BLTP2, BMPR1A, BORCS7, BRINP2, BTAF1, BTRC, CALHM2, CAMK2G, CAPN5, CAPZA1, CAVIN1, CCND1, CCND2, CCNJ, CCSER2, CD82, CD9, CDHR1, CDK6,
CELF1, CEP164, CEP55, CEP57, CHCHD1, CHST3, CHUK, CLNS1A, CNOT11, COA4, COLGALT1, COPB1, COX15, CTNNB1, CTSF, CUEDC2, DAND5, DCLRE1A, DCTN4, DCTN5, DDB2, DDIT4, DDX5, DLG5, DNAJB12,
DNAJC9, DNMBP, DPCD, DPY19L3, DTNA, DUSP3, DUSP5, DVL2, DYNC2H1, ECHS1, EEF1G, EGFR, EIF3A, EMP1, ENTPD1, EXOC6, FADS2, FAM107B, FAM149B1, FAM181B, FAT3, FBXW4, FEN1, FGFBP3, FIBP,
FJX1, FKBP10, FKBP8, FLCN, FLNA, FOXN2, FRA10AC1, FTH1, FXYD6-FXYD2, FZD9, G3BP2, GAB2, GANAB, GAP43, GHITM, GLRX3, GNA13, GOLT1A, GPAM, GRID1, GSTK1, GSTO1, GSTP1, GYS1, HECTD2,
HELLS, HIF1AN, HNRNPA1, HNRNPK, HNRNPR, HNRNPUL2, HPS1, HYOU1, IDE, IL6ST, INCENP, INPPL1, IPO7, ITPRID2, JAM3, KAT6B, KIF11, KLC3, KMT5B, LCOR, LDB2, LDHB, LONRF2, LRIF1, LZTS1,
LZTS2, MACROH2A2, MAF, MAP4K4, MAPK8IP1, MAPRE2, MARCHF5, MCMBP, MED13, MED24, METAP2, MIB1, MICU1, MINPP1, MMP16, MMS19, MPRIP, MRPS16, MSL1, MTA2, MTCH2, MTMR2, MUSK, MXI1, MYO9B,
NCAM1, NCAN, NCOR1, NDST2, NDUFB8, NFKB2, NHLRC2, NKTR, NOC3L, NOLC1, NPM3, NPR2, NRP2, NUDT8, NUFIP2, NXF1, OGA, P4HA1, PCGF5, PCNX3, PDCD11, PGAM4, PHB2, PHLDB1, PI4K2A,
PIK3C2A, PIK3R2, PKIB, PKM, PLAC9, PLAU, PLCB3, PLCE1, PLEKHB1, PMP2, POGLUT3, POLL, POLR2G, POLR3A, PPFIBP2, PPIF, PPME1, PPP1R14B, PPP1R3C, PPP3CB, PPRC1, PRCP, PRDX3, PRKAR1A, PRXL2A,
PSAT1, PSMA1, PTAR1, PTGES2, RAB30, RAB6A, RANBP2, RBM4, RDX, ROM1, RPH3A, RPL19, RPL30, RPP30, RPS24, RPS25, RPS3, RRP12, RSF1, RTN3, SAMD8, SATB2, SCD, SDHD, SEC11A,
SEC23IP, SEC24C, SEC31B, SEMA3E, SERPINH1, SF1, SF3B2, SFXN3, SH2D3C, SHLD2, SHOC2, SIK3, SIPA1L2, SLC25A5, SLC3A2, SLF2, SLIT3, SLK, SMAD2, SOX6, SPATS2L, SPINDOC, SPTAN1, SPTBN1, STAT3,
STAT5B, STIP1, STT3A, STT3B, SUGP2, TBC1D12, TCTN3, THAP12, TIGAR, TM9SF3, TMEM200C, TMEM254, TMPRSS5, TNKS2, TNPO2, TPD52, TPM4, TRIM8, TRPM3, TSPAN14, TTC3, TTL, TUBA1B, TUBGCP2, TWNK,
UBA2, UBXN1, USP24, USP54, VDAC2, VPS51, WAPL, WDR11, WDR62, WDR74, XPNPEP1, ZBED5, ZBTB3, ZCCHC24, ZDHHC16, ZDHHC6, ZFP91, ZFTA, ZMIZ1, ZNF146, ZNF518A, ZNF714, ZSCAN26, ZSWIM8
